Organism: Homo sapiens
Source: Harmonizome dataset CMAP Signatures of Differentially Expressed Genes for Small Molecules
Set type: small molecule perturbation
Association: gene-small molecule associations by differential expression of gene following small molecule perturbation
Measurement: gene expression by microarray

Increased expression (99):
SFPQ, AMOTL2, CD83, CCNL1, CYP1B1, KLF6, PPP1R15A, EDN1, MAFG, EFNA1, DDIT3, REL, HROB, IL6, RND1, UAP1L1, FOSB, PSPC1, SLC19A2, DLX2, FOSL2, CRY2, SMAD7, TPP1, DUSP1,
MAFF, CXCL2, ZBTB43, CREB5, KMO, FOS, CYP1A1, ELF3, NEU1, GADD45B, EED, H2BC8, TOB2, ARC, TIPARP, TUFT1, FBXW7, BIRC3, CYTH3, H1-4, HIC2, BDNF, HNRNPD, DLC1, TXNIP,
RHOB, CLK1, ATF3, EGR1, PRDM1, AREG, TNFAIP3, TGFB2, CLCF1, ABL2, TENT5C, KLHL20, ZBTB10, ETS2, PTGS2, CCN1, DBF4B, ZFP36, H4C4, H4C3, BACH1, STK17B, YTHDC1, LINC00597, IL33R,
BLZF1, RSRC2, TEX14, CDKN1A, TRA2A, ADM, TSC22D2, SRSF5, GEM, GPR87, C3orf52, KCNJ2, IP6K2, NR4A2, NFKBIA, JUN, MYOZ3, PIP5K1A, CTH, JUNB, ATAD2B, MYLIP, CLCN6, ARL14

Decreased expression (99):
- ALDH2 (aldehyde dehydrogenase 2 family member)
- ALPK1 (alpha kinase 1)
- ANKRD36B (ankyrin repeat domain 36B)
- ANKZF1 (ankyrin repeat and zinc finger peptidyl tRNA hydrolase 1)
- APOL6 (apolipoprotein L6)
- ASB13 (ankyrin repeat and SOCS box containing 13)
- ASPSCR1 (ASPSCR1 tether for SLC2A4, UBX domain containing)
- ATG16L1 (autophagy related 16 like 1)
- BEND5 (BEN domain containing 5)
- BTBD8 (BTB domain containing 8)
- C2orf68 (chromosome 2 open reading frame 68)
- C3 (complement C3)
- CBR3 (carbonyl reductase 3)
- CBX8 (chromobox 8)
- CCDC85C (coiled-coil domain containing 85C)
- CCT6B (chaperonin containing TCP1 subunit 6B)
- CNIH3 (cornichon family AMPA receptor auxiliary protein 3)
- COLGALT2 (collagen beta(1-O)galactosyltransferase 2)
- DCAF4 (DDB1 and CUL4 associated factor 4)
- DDX60 (DExD/H-box helicase 60)
- DET1 (DET1 partner of COP1 E3 ubiquitin ligase)
- DNAAF2 (dynein axonemal assembly factor 2)
- EFNA3 (ephrin A3)
- ELP6 (elongator acetyltransferase complex subunit 6)
- EN2 (engrailed homeobox 2)
- FADD (Fas associated via death domain)
- FAM120C (family with sequence similarity 120 member C)
- FANCF (FA complementation group F)
- FPGT (fucose-1-phosphate guanylyltransferase)
- FUT4 (fucosyltransferase 4)
- GEMIN6 (gem nuclear organelle associated protein 6)
- GRAMD1C (GRAM domain containing 1C)
- HMGA2 (high mobility group AT-hook 2)
- HPS6 (HPS6 biogenesis of lysosomal organelles complex 2 subunit 3)
- IFT54 (intraflagellar transport 54)
- IFT70A (intraflagellar transport 70A)
- ITPKB (inositol-trisphosphate 3-kinase B)
- JHY (junctional cadherin complex regulator)
- JRKL (JRK like)
- KLHL3 (kelch like family member 3)
- KRCC1 (lysine rich coiled-coil 1)
- LOC100127972
- LRRC8D (leucine rich repeat containing 8 VRAC subunit D)
- LYPD3 (LY6/PLAUR domain containing 3)
- MAGEF1 (MAGE family member F1)
- MCTP2 (multiple C2 and transmembrane domain containing 2)
- METTL25B (methyltransferase like 25B)
- MN1 (MN1 proto-oncogene, transcriptional regulator)
- MOCS3 (molybdenum cofactor synthesis 3)
- MUM1
- MXD3 (MAX dimerization protein 3)
- NUDT6 (nudix hydrolase 6)
- OR7E47P (olfactory receptor family 7 subfamily E member 47 pseudogene)
- PALB2 (partner and localizer of BRCA2)
- PDE12 (phosphodiesterase 12)
- PLD2 (phospholipase D2)
- POGK (pogo transposable element derived with KRAB domain)
- PRB3 (proline rich protein BstNI subfamily 3)
- PRICKLE3 (prickle planar cell polarity protein 3)
- PSMB9 (proteasome 20S subunit beta 9)
- PTPRE (protein tyrosine phosphatase receptor type E)
- RBM15B (RNA binding motif protein 15B)
- RDH14 (retinol dehydrogenase 14)
- RHOBTB1 (Rho related BTB domain containing 1)
- RHOBTB2 (Rho related BTB domain containing 2)
- RIBC2 (RIB43A domain with coiled-coils 2)
- RIN2 (Ras and Rab interactor 2)
- RPL23AP32 (ribosomal protein L23a pseudogene 32)
- RPP40 (ribonuclease P/MRP subunit p40)
- RSAD1 (radical S-adenosyl methionine domain containing 1)
- RUFY2 (RUN and FYVE domain containing 2)
- S100PBP (S100P binding protein)
- SCD5 (stearoyl-CoA desaturase 5)
- SEMA4D (semaphorin 4D)
- SEPHS2 (selenophosphate synthetase 2)
- SETMAR (SET and mariner transposase domain methyltransferase)
- SHROOM2 (shroom family member 2)
- SLC25A28 (solute carrier family 25 member 28)
- SMARCAL1 (SNF2 related chromatin remodeling annealing helicase 1)
- SMUG1 (single-strand-selective monofunctional uracil-DNA glycosylase 1)
- SND1-IT1 (SND1 intronic transcript 1)
- STON1 (stonin 1)
- SYT17 (synaptotagmin 17)
- TEDC2 (tubulin epsilon and delta complex 2)
- TMA16 (translation machinery associated 16 homolog)
- TMSB15A (thymosin beta 15A)
- TRMT9B (tRNA methyltransferase 9B (putative))
- WDR25 (WD repeat domain 25)
- WDR5B (WD repeat domain 5B)
- ZBED8 (zinc finger BED-type containing 8)
- ZBTB3 (zinc finger and BTB domain containing 3)
- ZFP30 (ZFP30 zinc finger protein)
- ZFP69B (ZFP69 zinc finger protein B)
- ZNF239 (zinc finger protein 239)
- ZNF365 (zinc finger protein 365)
- ZNF510 (zinc finger protein 510)
- ZNF606 (zinc finger protein 606)
- ZNF623 (zinc finger protein 623)
- ZNF696 (zinc finger protein 696)

Gene set: ouabain-6680
